Organism: Homo sapiens
Source: Harmonizome dataset Carcinogenome Chemical Perturbation Carcinogenicity Signatures
Set type: small molecule perturbation
Association: gene-small molecule perturbation associations by differential expression of gene following small molecule perturbation
Measurement: gene expression by L1000 assay

Increased expression (42):
NOTCH1 STIMATE NUDT9 CSK MLLT11 UBQLN2 INPP4B TAC4 PPARG CCL2 P4HTM CHMP6 ABCC5 SFTPB PFKL PEX11A HSPA1A MAP7 VGLL4 IKBKE DMTF1 TBXA2R DCUN1D4 MRPL18 PTTG1IP
AGPAT3 FCGR1A GNG10 LAG3 EPHA3 ZNF528 MAPKAPK5 LRRC32 PCDH12 ZBTB24 SCAF4 ZNF747 PIEZO2 PLA2G2D GPATCH8 IKZF1 LIPG

Decreased expression (33):
- MAPK13 (mitogen-activated protein kinase 13)
- CDC20 (cell division cycle 20)
- KDM3A (lysine demethylase 3A)
- ZMIZ1 (zinc finger MIZ-type containing 1)
- LDHD (lactate dehydrogenase D)
- TUBB6 (tubulin beta 6 class V)
- CNDP2 (carnosine dipeptidase 2)
- CCNB2 (cyclin B2)
- POLR2I (RNA polymerase II subunit I)
- HAT1 (histone acetyltransferase 1)
- PCK2 (phosphoenolpyruvate carboxykinase 2, mitochondrial)
- BPHL (biphenyl hydrolase like)
- ST6GALNAC2 (ST6 N-acetylgalactosaminide alpha-2,6-sialyltransferase 2)
- PCCB (propionyl-CoA carboxylase subunit beta)
- ITFG1 (integrin alpha FG-GAP repeat containing 1)
- YME1L1 (YME1 like 1 ATPase)
- TARBP1 (tRNA guanosine 2 -O-methyltransferase TARBP1)
- CHMP4B (charged multivesicular body protein 4B)
- CASP7 (caspase 7)
- CCNH (cyclin H)
- PEG10 (paternally expressed 10)
- TXNRD1 (thioredoxin reductase 1)
- EIF5 (eukaryotic translation initiation factor 5)
- WASHC4 (WASH complex subunit 4)
- ITGB1BP1 (integrin subunit beta 1 binding protein 1)
- UCHL1 (ubiquitin C-terminal hydrolase L1)
- AZGP1 (alpha-2-glycoprotein 1, zinc-binding)
- ERBB2 (erb-b2 receptor tyrosine kinase 2)
- HLA-DMA (major histocompatibility complex, class II, DM alpha)
- PSENEN (presenilin enhancer, gamma-secretase subunit)
- PPOX (protoporphyrinogen oxidase)
- TPBG (trophoblast glycoprotein)
- SLC22A4 (solute carrier family 22 member 4)

Gene set: CRCGN012_HEPG2_24H:E12
kynurenic-acid 0.66 um perturbation at 24 h in HEPG2 (Carcinogenome)
